Gene list: IBTK
Organism: Homo sapiens
Source: Harmonizome dataset CM4AI KOLF21J CRISPRi Gene Perturbation Atlas
Set type: gene perturbation
Association: gene-gene perturbation associations by differential expression of gene A following perturbation of gene B
Measurement: gene expression by RNA-seq
inhibitor of Bruton agammaglobulinemia tyrosine kinase. Bruton tyrosine kinase (BTK) is a protein tyrosine kinase that is expressed in B cells, macrophages, and neutrophils. The protein encoded by this gene binds to BTK and downregulates BTK's kinase activity. In addition, the encoded protein disrupts BTK-mediated calcium mobilization and negatively regulates the activation of nuclear factor-kappa-B-driven transcription. This gene has a pseudogene on chromosome 18. Alternative splicing results in multiple transcript variants encoding distinct isoforms. [provided by RefSeq, Jul 2014] (NCBI Entrez Gene Database, 25998)

Increased expression (231):
CD5, SPATA22, ASIC3, OCM, SVOP, SHC4, KCNF1, TGM6, ZEB2, ERICH6B, RSAD2, MAL, THPO, SUN3, MYF6, A3GALT2, FOXD1, DAW1, MYL10, MINDY4B, LHFPL7, C1orf146, AMPD1, CRYGA, DLL4,
TAAR1, EOMES, SLC39A12, OR51A7, IGFL2, SOX1, SLC5A1, SP5, LRRC63, FGF21, CPLX4, CEMP1, CSRP3, TRH, ADAD2, TRIM10, FGL1, GABRA6, NRROS, ADAMTSL5, S100A9, SCNN1G, OXER1, OLFM4, SULT1A4,
TRIM42, OLIG3, ARHGAP36, OR2B6, PCDHB6, NDST4, OLIG2, XPNPEP2, GJA9, SBK3, PNPLA1, GPR83, SPMIP1, ZNF441, COXFA4L3, HAO2, PLAAT4, RTL5, SPATA46, CGB3, NFILZ, CFAP107, H3C14, SRARP, CFAP97D2,
CPNE8-AS1, DPEP2NB, FGFBP2, TARM1, C7, GPR6, FPR2, PCDHB11, DEFB1, IRF5, OR7C1, MEOX1, CBLN3, ULBP1, TLR9, SH3TC1, APOBEC1, EXOC3L1, CDSN, S100B, UTS2, C7orf57, LITAFD, OR6J1, MLC1,
ADGRA1, KLHL1, C11orf91, AQP8, TAS2R50, POU1F1, EMX2, NIPAL4, CSTA, CCL27, PCDHGB5, POTEF, DCAF8L2, POU3F3, NUTM2F, WDFY4, TBC1D28, VHLL, PCDHGB4, POU2AF1, FAM209A, POU4F2, SERPINB3, KCNA1, KCNA2,
IL25, GAS2L2, ETV3L, LMX1A, NKX6-1, MYLK2, PGR, MUC13, VWA3B, VWA7, FAM135B, DEFB135, B4GALNT1, CA5A, IBSP, DMRTB1, OR11G2, PGM5, EMCN, ANKRD30A, ACSM2A, NRSN1, BANF2, IL33, PLA2G1B,
RP1, OR51I2, DDX53, GREM1, ANKRD2, KRTAP5-2, SSX3, NEUROD4, IL17B, RAB7B, ARSH, CEACAM20, ADGRB3, FMO5, GPRC6A, CD8B, GPR27, ATF6, GREP1, HESX1, DOK7, SH2B3, PAPPA, PEX2, ZFYVE27,
DDI2, RMND5A, DGCR6L, GPSM2, SMAGP, MED24, OBI1, NRK, FAXC, FOXO3B, TESK2, SP110, ST3GAL4, PRR19, ARHGEF10L, SDR9C7, FAM234B, ZNF891, DEFB131B, KRT86, ARG1, SKIDA1, KCNJ9, PCDHGB2, ZFYVE28,
TNFRSF13C, RTF2, CPO, SLC9C2, AXDND1, TMEM39B, KCTD21, NRXN1, UMPS, C3orf52, TLL2, NPFFR1, EIF4G2, MXRA5, EIPR1, RNGTT, C6orf62, LOC728743, ST7, SLC12A8, CPNE4, MTHFD1L, DRG2, TTLL13, RFWD3,
DPEP3, ZSWIM7, CACNG4, WNK1, KALRN, UBR4

Decreased expression (82):
- ANKRD33 (ankyrin repeat domain 33)
- HCK (HCK proto-oncogene, Src family tyrosine kinase)
- VWC2L (von Willebrand factor C domain containing 2 like)
- PCDHA6 (protocadherin alpha 6)
- GAGE10 (G antigen 10)
- LRRC55 (leucine rich repeat containing 55)
- SPEF2 (sperm flagellar and cilia associated 2)
- MPL (MPL proto-oncogene, thrombopoietin receptor)
- C2orf78 (chromosome 2 open reading frame 78)
- LVRN (laeverin)
- PRSS22 (serine protease 22)
- SHBG (sex hormone binding globulin)
- ROM1 (retinal outer segment membrane protein 1)
- PHYHIPL (phytanoyl-CoA 2-hydroxylase interacting protein like)
- OR2AJ1 (olfactory receptor family 2 subfamily AJ member 1)
- TRPC7 (transient receptor potential cation channel subfamily C member 7)
- GJD2 (gap junction protein delta 2)
- RHOXF2 (Rhox homeobox family member 2)
- TMPRSS11A (transmembrane serine protease 11A)
- UCN (urocortin)
- HEATR9 (HEAT repeat containing 9)
- HCRTR1 (hypocretin receptor 1)
- UBE2U (ubiquitin conjugating enzyme E2 U)
- PEAK3 (PEAK family member 3)
- CHRFAM7A (CHRNA7 (exons 5-10) and FAM7A (exons A-E) fusion)
- KCNA6 (potassium voltage-gated channel subfamily A member 6)
- LCT (lactase)
- PSKH2 (protein serine kinase H2)
- DPRX (divergent-paired related homeobox)
- CXCR4 (C-X-C motif chemokine receptor 4)
- CTXN2 (cortexin 2)
- PRRT1B (proline rich transmembrane protein 1B)
- NIM1K (NIM1 serine/threonine protein kinase)
- ADGRD1 (adhesion G protein-coupled receptor D1)
- POLR1D (RNA polymerase I and III subunit D)
- IBTK (inhibitor of Bruton tyrosine kinase)
- ZNF37A (zinc finger protein 37A)
- EBF1 (EBF transcription factor 1)
- RXRA (retinoid X receptor alpha)
- UNK (unk zinc finger)
- STK3 (serine/threonine kinase 3)
- ARMC1 (armadillo repeat containing 1)
- PDE8B (phosphodiesterase 8B)
- ARHGAP15 (Rho GTPase activating protein 15)
- PMAIP1 (phorbol-12-myristate-13-acetate-induced protein 1)
- IGSF8 (immunoglobulin superfamily member 8)
- SOX12 (SRY-box transcription factor 12)
- AHSP (alpha hemoglobin stabilizing protein)
- SEPTIN7 (septin 7)
- JAM2 (junctional adhesion molecule 2)
- ID1 (inhibitor of DNA binding 1)
- MT1M (metallothionein 1M)
- GUCY2D (guanylate cyclase 2D, retinal)
- SLC35D3 (solute carrier family 35 member D3)
- LONRF2 (LON peptidase N-terminal domain and ring finger 2)
- CD1D (CD1d molecule)
- H4C11 (H4 clustered histone 11)
- CNPY3 (canopy FGF signaling regulator 3)
- CS (citrate synthase)
- ATG4A (autophagy related 4A cysteine peptidase)
- VCX (variable charge X-linked)
- BEX2 (brain expressed X-linked 2)
- PRDM2 (PR/SET domain 2)
- ROCK2 (Rho associated coiled-coil containing protein kinase 2)
- CLUH (CLUH binding protein of NUMT mRNA)
- ALDH16A1 (aldehyde dehydrogenase 16 family member A1)
- PIEZO1 (piezo type mechanosensitive ion channel component 1 (Er blood group))
- LIAS (lipoic acid synthetase)
- NPHP3 (nephrocystin 3)
- MYH10 (myosin heavy chain 10)
- AAMP (angio associated migratory cell protein)
- UPK3A (uroplakin 3A)
- TSNAXIP1 (translin associated factor X interacting protein 1)
- COMMD8 (COMM domain containing 8)
- ZC3H12B (zinc finger CCCH-type containing 12B)
- GARIN5A (golgi associated RAB2 interactor 5A)
- WWC1 (WW and C2 domain containing 1)
- H2AC21 (H2A clustered histone 21)
- TMEM102 (transmembrane protein 102)
- B4GAT1 (beta-1,4-glucuronyltransferase 1)
- VPS13B (vacuolar protein sorting 13 homolog B)
- CSNK1G3 (casein kinase 1 gamma 3)
